Organism: Rattus norvegicus
Source: Enrichr library DrugMatrix
Set type: genes differentially expressed in rat or human cells and tissues after a compound
Resource: https://ntp.niehs.nih.gov/drugmatrix/

Up-regulated or higher (309):
Abcf2 Abhd8 Acly Acsl4 Adora3 Aifm3 Akt1 Akt2 Aldoc Ankrd13c Apoo Arhgap21 Arl2bp Arl6ip5 Arl8b Arrdc2 Asic3 Atg101 Atp5f1a Atp5f1c Atp5f1d Atp5mc2 Atp5mc3 Axin1 B3galnt1
Baat Bltp1 Brk1 Brpf1 Btbd1 Btbd3 Bud31 C1galt1c1 C1qa C1qbp C1qtnf4 Ca8 Cadps2 Calb1 Calm3 Camk2n2 Camta2 Capn7 Cbln1 Ccn3 Ccni Cd63 Cdc50a Cdipt Cdo1
Chkb Churc1 Ciao2b Cisd1 Clk4 Cnksr2 Cnn3 Cnot10 Cog2 Col9a2 Commd8 Cops4 Cops6 Cox5a Cox7b Cryzl1 Cspg5 Ctsf Ctss Cul3 Dab2ip Dapk1 Dhx16 Dlc1 Dlg1
Dmac2 Dnpep Dpf1 Dusp2 Dync1li2 Dynlt3 Eef1b2 Efr3a Eif5 Elmod1 Emc3 Ergic1 Exosc7 Extl2 Fam107a Fbxw11 Fn3k Fth1 Gbe1 Gldc Gng13 Gng3 Golga7 Gpcpd1 Gpm6a
Gsta2 Gstm1 Guk1 H1f0 Habp4 Hipk1 Hmga2 Hnrnpk Hnrnpm Hopx Hpcal1 Hprt1 Htra1 Ica1 Ikzf5 Il16 Inpp5a Ipo7 Itga7 Itih3 Itm2c Kat2b Katnbl1 Kcna2 Kctd1
Kmt2c Kti12 Lage3 LOC494529 LOC690109 Lsm14a Ltap1 Ly6h Macrod1 Mal2 Map3k12 Map4k3 Marchf6 Mat2b Mbd3 Mier1 Mmd2 Mrfap1 Mrpl28 Mrps33 Mrps35 Mrps5 Mt3 Mtcl1 Mxd4
Napg Ndrg1 Ndrg4 Ndufa10l1 Ndufa5 Ndufb11 Ndufb8 Ndufs7 Neurod1 Nisch Nkain4 Nlgn2 Nme2 Nop10 Nrbp2 Nrep Nsmaf Ogt Pacc1 Pan3 Pecr Per1 Pfdn1 Pfdn5 Pgap6
Phb2 Phpt1 Phyhip Pkib Plekhg5 Plk2 Plpp6 Pnpla2 Pop5 Popdc2 Ppp4r3a Prdx2 Prickle1 Prps1 Psmb3 Psmb4 Ptpn11 Purg R3hdm1 Rab6a Rack1 Rbm18 Rbm8a Rdh14 Reln
Rere RGD1561181 Rgs2 Rhot1 Rims1 Rmnd5a Rnase4 Rnasek Rnf10 Rnps1 Rpl10 Rpl23 Rpl32 Rpl6 Rps10 Rps11 Rps15 Rps17 Rps19 Rps20 Rps3a Rps6 Rrp7a Rufy1 S100a16
S100b Sars1 Sbk1 Scg5 Scn1b Sdhb Selenof Selenom Selenow Sephs2 Septin4 Serbp1 Serpini1 Serpini2 Sert1 Sesn1 Shmt2 Slc12a5 Slc2a1 Slc39a10 Slc6a1 Snrnp27 Snx3 Snx5 Son
Sort1 Sparc Sptlc1 Stk38 Stmn1 Stmn2 Strip1 Sub1 Sult1a1 Syne1 Synj1 Syt4 Syt5 Tbca Timm10 Timm13 Timp4 Tle2 Tle5 Tln2 Tm9sf2 Tmed7 Tmem11 Tmem14c Tmem178a
Tmem38a Tmem50a Tmem50b Tmem59l Tmem65 Tob2 Tpd52l1 Tprg1l Tpt1 Trappc13 Trim35 Trir Tsen34 Tspan3 Txndc12 Tyrobp Uba2 Ubl3 Use1 Usp33 Vmp1 Vps29 Vps51 Wbp2 Wdr13
Wdr18 Ypel3 Zdhhc16 Zeb1 Zfand6 Zfp330 Zfp541 Zfp638 Zmat2

Down-regulated or lower (291):
Fabp2, Tbc1d14, Ip6k1, Pmvk, Lrpprc, Cplx2, Enc1, Mapk1, Gnao1, Ap2m1, Cldn11, Gpc1, Marcksl1, Ppp2r1b, Irak1, Lamp1, Scd2, Ppp2ca, Dennd5a, Chchd3, Galnt2, Nsf, Ddx27, Rps8, Tjp1,
Srsf5, Impact, Tubb5, Ldha, Hmgcs1, Kmt2b, Plekha1, Fabp1, Arl8a, Fam32a, Snw1, Adcy3, RGD1565157, Cxxc5, Atp6v0e2, Baiap2, Immt, Vim, Gja1, Bmpr2, Kansl2, Slc4a4, Snn, Sgta, Srp72,
Mag, Ccnt2, Ppp1r1b, Clcn1, Trappc2, Igfbp5, Prrt1, Klf7, Ncdn, Nme1, Cdc42, Araf, Usp5, Marcks, Plpp3, Penk, Enpp2, Clu, Gda, Prdx1, Uqcrh, Ttyh3, Nell2, Vsnl1, Sulf2,
Sumo3, Iqsec2, Plp1, Ppp3ca, Pcdh19, Derl1, Rps6kl1, Lrrc7, Desi2, Fkbp1a, Rock2, Ctbp1, Cdip1, Gnb1, Slc6a8, Map1b, Glod5, Atp1a2, Tomm22, Add3, Hspb6, Cyp51, Ibsp, Gabbr1, LOC685548,
Hk1, Sult4a1, Nap1l1, Pdgfa, Kcnb1, Tcf4, Gars1, Ptn, Pklr, Map1a, Qki, Gatad1, Dohh, Arf5, Unc5a, Meg3, Sparcl1, Grik5, Fem1b, Dynll1, Epha4, Apba2, Apoa1, Arhgap44, Opcml,
Pdpk1, Ddx6, Sc5d, Fbh1, Sv2b, Ppp2cb, Tac1, Celsr2, Yrdc, Dzip3, Plekhb1, Ccng1, Rasl10b, Eef2, Bsn, Ubqln1, Pde10a, Cdh13, Myo9b, Rpl29, Acta2, Atp1b1, Lrp1, Kdelr1, Faim2,
Slc25a4, Prph, Igfbp2, Tuba1b, Rnf114, Dusp8, Kcnq3, Phldb1, Zfp36l2, Pllp, Tsc2, Spetex2gl1, Psmd2, Nudt4, Camk2n1, Map2k1, Chgb, Ddn, Pts, Psmc5, Pum2, Abca2, C20h6orf136, Smim48, Sfxn5,
Gap43, Hspa8, Psmd3, Tacr1, Hand1, Thra, Ywhag, EDG2, Mapk8ip1, Atp5mc1, Nptxr, Nefm, Fads1, Ube2l3, Cycs, Aqp4, Phlda3, Thada, Grm7, Ptgds, Vps4a, Eif2s3, Ahdc1, Ca2, Scn3b,
Ppp3r1, Tubb2a, Nudt3, Faap24, Pitpna, Sptbn2, Tatdn2, Prkar1a, Fyttd1, Ina, Pgrmc1, Dlgap4, Mapt, Adra1b, Rtn4, Agrn, Hmgcr, Bri3, Spop, Hsbp1, Cbx6, Pdia3, Apoe, Slc48a1, Zfhx4,
Uchl1, Atp2b1, Slc25a33, Stx1b, Ccnk, Pex2, Sptbn1, Grm3, Poglut3, Cfl1, Sae1, Fabp7, Cacnb3, Hpca, Rtn1, Nsmf, Elfn2, Hspa5, Tspyl4, Map2k5, Bag6, Chd4, Msmo1, Nnat, Klc1,
Ppp2r5e, Zfp462, Hnrnpa1, Bex3, Cx3cl1, Ywhah, Syt11, Alb, Tmed9, Rabep1, Igsf11, Syt17, Gpat4, Csde1, Stmn3, Rnf187, Chd3, Alas1, Cstpp1, Gstp1, Atp1a3, Cltc, Sgcb, Cnp, Ldhal1,
Strn4, Tmem256, Vdac3, Sncb, Calm2, Swi5, Mobp, Clip2, Gdf1, Pgm2l1, Kifbp, Plgrkt, C19h1orf198, Mbp, Scoc, Vdac2

Gene set: Ethosuximide-1200 mg/kg in Water-Rat-Brain-5d
